Ischemic Stroke Southern Han GSE140275 1
Homo sapiens, Enrichr library RNAseq Automatic GEO Signatures Human

Study: GSE140275
Set type: genes differentially expressed between conditions of a GEO RNA-seq study

Up-regulated or higher (250):
ABCA7, ABCB10, ABHD16B, ABTB1, AC010970.2, ADAM8, ADCY9, ADIPOR1, AKT1S1, AL928654.7, ALDH5A1, ANKH, ANKRD13D, AP2A1, AP5B1, APC2, ARAP1, ARFRP1, ATG16L2, ATG9A, ATP1B2, ATP6V0A1, ATP6V0C, AVPR2, BABAM1,
BAG6, BCAM, BCL2L1, BCL3, CA15P1, CAPN5, CCDC78, CCNI, CDC34, CHPF2, CHPT1, CIC, CIMAP1B, CLEC16A, COL18A1, CTD-3088G3.8, CYBC1, DBNL, DCAF12, DENND4B, DHX34, DMTN, DNAJA4, DNAJB2, DPY19L1P1,
EME2, EPB41, ESPN, EVPL, F8A2, FAM117A, FAM234A, FBRS, FBXO7, FECH, FEM1A, FIS1, FKBP8, FOXO3, FRAT2, FTL, FURIN, FZD5, GABARAPL2, GALNS, GATA1, GFUS, GLRX5, GNA12, GNB2,
GPR137, GPR146, GRINA, GRK6, GSPT1, GUCD1, GUK1, GYPC, H2AC18, H2AC19, H2AC20, H2AC21, H2BC18, H2BC26, H2BC4, HAGH, HBD, HBG1, HDGF, HEXD, HGS, HPS1, HSD11B2, IGF2BP2, JUND,
KANK2, KLF2, LCAT, LINGO3, LPAR2, LRCH4, MAF1, MAFK, MAMDC4, MAP2K3, MAPK12, MARCHF8, MAST3, MCOLN1, MED25, MEGF6, METRNL, MICAL2, MIIP, MIMS2, MKRN1, MST1, MXD3, MXI1, MYH7B,
MYL5, MYO15B, NADSYN1, NBEAL2, NDUFAF3, NFE2, NFIX, NME4, NOTCH1, NPEPL1, NPRL3, NRSN1, NRXN3, NTN3, NTNG2, OAZ1, OR2W3, PDLIM2, PDZK1IP1, PEAK3, PFDN6, PGGHG, PHLPP2, PHOSPHO1, PIM3,
PINK1, PIP4K2A, PLEKHM1P1, PLIN4, PLLP, PNPLA2, POLL, PPEF2, PPOX, PPP2R5B, PRMT2IP, PSMF1, PSTPIP1, PTMS, R3HDM4, RAB2B, RAD23A, RARA, RBM38, RELN, RGS14, RHBDD1, RILP, RNF10, RNF123,
RNF182, RNF187, RP11-295K3.1, RP11-69H7.2, RPIA, RXRA, SAMD13, SBNO2, SERF2, SFT2D3, SH2B2, SH3BP2, SH3GLB2, SHARPIN, SIAH2, SIPA1, SLC12A4, SLC12A9, SLC14A1, SLC16A3, SLC19A1, SLC22A4, SLC25A37, SLC25A39, SLC26A1,
SLC36A1, SLC38A5, SLC48A1, SLC49A3, SLC6A19, SLC6A8, SMIM1, SPTB, SSPOP, ST3GAL2, ST6GALNAC4, TANGO2, TCIRG1, TCP11L2, TENT5C, TEPSIN, TFDP1, TFR2, TGM2, TLCD4, TMCC2, TMEM63B, TMEM86B, TNK2, TNS1,
TPCN2, TRAPPC14, TRAPPC5, TSPO2, TYK2, UBA52, UBXN6, ULK1, UNKL, VASN, VCF1, WASF2, WDR24, WDR45, WDTC1, WNK1, YBX3, YPEL3, ZC3H12A, ZC3H3, ZER1, ZFTRAF1, ZNF319, ZNF516, ZNF75A

Down-regulated or lower (250):
GZMA, DTX3L, RSL24D1, RPS3A, SH3KBP1, NPM1, S100A9, LDHB, SYNCRIP, CCNT1, BTN3A2, PLEK, LRRC8C, ARPC2, EZR, PYURF, CLTC, RPL23, XRCC6, CAPRIN1, AL365273.1, CLEC2B, UBR7, HNRNPH2, TPT1,
TPM3, RPN1, ATP5F1C, HSPA5, DENR, SYT11, CD84, IKZF3, RPS6, HNRNPC, CD2, GNG2, SPCS2, PPM1K, ACTR3, SUPT16H, RPS7, VPS4B, RPL30, RPS15A, TRDC, PPP1CC, ME2, HSPA8, IFI16,
SMNDC1, APOBEC3G, SEPTIN2, SRP72, SELENOF, CANX, GIMAP4, YWHAB, EVI2A, RPL17, SLAMF7, MAGT1, ACTR2, AP1S2, CCT4, PPP2CA, RPL34, DHX9, JAK1, RPL32, EFCAB14, GNPTAB, CNOT7, MOB1A, KIAA0040,
STK38, VEZF1, DNAJC8, TAOK3, TNFAIP8, EIF4G2, MORF4L1, LAMP2, BTG1, GIMAP2, ADNP, TMEM123, CDC42, IQGAP1, CAPZA2, ERAP1, AK2, RPL9P8, LARS1, CCT8, CPNE3, CD48, NARS1, ID2, CTR9,
ANAPC16, CSNK1G1, EIF4B, HSPA9, ARHGEF6, FUBP1, SEL1L, RBBP4, SSR1, RPL26, COPB1, RPS27A, CTSS, NCOA3, EIF3E, HNRNPR, IFIT3, GPR183, SSR3, CALM1, GDI2, PDIA3, ARPP19, PARP4, IPO5,
CALU, SYNRG, YWHAZ, RCAN3, RBMX, PLEKHA2, IPO8, MYL12B, RAB14, ADH5, RAB7A, ELF1, PARP14, PUM2, CDC42SE2, ETV3, HNRNPU, PAK2, RPA2, PAFAH1B2, CNIH1, CAP1, AFF2, EEF1B2, MNDA,
SNX6, KPNB1, RPL31, DYNC1I2, RBBP5, TMCO1, NUCKS1, KARS1, RPS25, NUCLEOLIN, G3BP2, FYB1, ARPC5, RPL6, ARCN1, TXNIP, RPL7, YWHAQ, COPB2, RGS18, UBE2N, ZBTB18, CD3G, EIF3A, MTDH,
EMB, IFNGR1, ARHGEF3, PTPRC, SFXN1, KLRB1, SUMO2, CYB5B, DDX21, UBC, EPRS1, ADD3, FGL2, ATP6V1G1, RPL5, GIMAP1, RBM12, ARPC3, SMU1, RPL4, GPR65, LYZ, EVI2B, RAB2A, STK4,
RAB29, RPL24, SET, RNF125, CLINT1, MRPS10, M6PR, PARP1, RCSD1, IL7R, HOPX, B2M, ETS1, SLAMF6, LCP1, FAM107B, DDX42, HNRNPK, CALM2, SDCBP, SERP1, API5, XRCC5, EEF1A1, RAD21,
NELL2, GIMAP6, RPL39, ARL6IP5, PTP4A2, CD44, PPP4R3B, RPS20, THRAP3, ANXA2, RPS8, TMED2, IFIT2, AHCYL1, SP1, TES, TAGAP, MGA, CCND2, GLIPR1, HEATR1, POLR2B, RPL17-C18orf32, CCT5, TRIM38
